# Expressed Male Female Mefs GSE118443 1

Organism: Mus musculus
Source: Enrichr library RNAseq Automatic GEO Signatures Mouse
Set type: genes differentially expressed between conditions of a GEO RNA-seq study

Up-regulated or higher (250):
1700030J22Rik, A4galt, Abcb1a, Abtb3, Adam17, Adamts5, Adamtsl4, Adcy5, Adgrg2, Afap1l2, Ahr, AI606181, Alcam, Ampd3, Angptl2, Angptl7, Ankrd37, Ano1, Anxa8, Aqp1, Aqp5, Arhgef5, Armh4, Atp6v0a1, Axin2,
Bmp4, Btf3-ps1, Ca12, Card10, Carnmt1, Castor1, Cavin4, Cbr2, Ccbe1, Ccdc80, Ccn5, Ccser2, Cd80, Cda, Cdh13, Chid1, Chp1, Clptm1l, Coch, Col10a1, Col2a1, Cpm, Cpne8, Crabp2, Crip2,
Crlf1, Cst3, Dag1, Ddx3y, Dglucy, Diaph2, Dmpk, Dnajc12, Dock5, Dpy19l1, Dusp14, Dysf, Ecm1, Edil3, Efna1, Eif2s3y, Elovl7, Eng, Enpp1, Enpp2, Eps8l2, Erfe, Erg, Etfrf1, Exoc3,
Fam180a, Fat4, Fgf2, Foxl1, Foxo1, Fuca2, Fzd5, Gabrb2, Galnt3, Gja1, Gjb3, Gldn, Glis3, Glyctk, GM10800, Gm10819, Gm12669, Gm13167, Gm14403, Gm15501, Gm20775, Gm3724, Gm43517, Gm6741, Gm6969,
Gne, Gpc1, Gpm6b, Gprc5a, Grpr, Gvin2, Hapln1, Hdac9, Herc3, Hhip, Hoxa13, Hoxd11, Hoxd13, Hspa4l, Hspb6, Ids, Itih2, Itih5, Ivl, Kdm5d, Klhl13, Lama5, Lfng, Lhx2, Lingo1,
Loxl4, Ltbp3, Lxn, Lynx1, Maf, Magee1, Man2b2, Mapk13, Masp1, Mdga2, Mecom, Megf8, Mfap5, Mgat5, Mkx, Mpzl3, Msln, Msx1, mt-Nd3, Mturn, Myo18a, Myo1e, Myo1d, Myo5c, Naaa,
Naaladl2, Nacc2, Napg, Ndnf, Neo1, Nhsl3, Nid2, Npr2, Nrcam, Nrn1, Nt5e, Ogn, Olfml2b, Omd, Orai2, Pam, Parm1, Pdgfb, Penk, Phkb, Pitpnm1, Plagl1, Plce1, Plekhh2, Plin4,
Plpp2, Prelp, Prg4, Prkca, Pkd1, Pstpip2, Ptp4a3, Ptpn22, Rarg, Rasal2, Rasgrp1, Reep2, Retreg1, Rgs17, Rgs6, Robo1, Rps13-ps2, Runx3, Rusc2, S100a16, Scx, Sdc2, Sdc4, Sema3b, Sema3f,
Sfn, Sgk1, Slc23a2, Gda, Slc29a4, Slc2a13, Slc44a2, Slco4a1, Slit2, Slitrk5, Slitrk6, Sobp, Sod3, Sox2, Sox6, Spint2, Spock3, Sqor, Srgap3, Stard13, Sulf1, Sult4a1, Sync, Synm, Syt11,
Tbx18, Tex15, Tfap2a, Tfap2b, Tgfb2, Thbs4, Timp2, Tjp1, Tmem151a, Tmem74, Tor4a, Triqk, Trps1, Tspan31, Ttc9, Ttll7, Ubl3, Uchl1, Unc5c, Uty, Wfdc2, Wnt10b, Xk, Zbtb20, Zfp709

Down-regulated or lower (250):
Hoxc10, Ctdp1, Gap43, Pcdhga9, Galk1, Surf6, Lrrc74b, Hnrnpa2b1, Padi2, Nme6, Rpl18, Ulbp1, Vav1, Gas7, Adam12, Cdh4, Tns1, H2az1, P2ry6, Lca5, Ndufa2, Stub1, Rbms3, Dusp16, Dock10,
Rps16, Anp32e, Cplx2, Ptpn7, Mn1, Bicdl2, Ptgis, Rps8, 1110038F14Rik, Man2a2, Hoxb9, Zbed6, Rpl18a, Zfp658, Pwwp3a, Alx4, Meis2, Ier5, Klhl3, Rpl36, Crybg2, Gm7536, Rpl17-ps8, Mst1r, Rps10,
Zmynd11, Ncapd2, Ddx39a, Upf3a, Haus1, Rps19, Dlk1, Htr1b, Rps23, Eef1g, Suv39h1, Pxdc1, Zxdb, Cdc42ep4, Cdca4, Nop53, Ap3s1-ps2, Gm10357, Raet1d, Trabd, Wdr90, Rgs12, Myo1g, Mocs1, Rps13,
Eif2s3x, Gm20517, Chrnb2, Hoxb6, D8Ertd738e, Etl4, Samd5, H2-T22, Pdap1, Macroh2a2, Cbx1, Rpl11, Rpl14, Gm10288, Cxcr4, Hmgn2, Tdrkh, Eps8, Gm4332, Zfp512b, Gm4149, Ptn, Snx24, Gm6433, Set,
Lgals9, Marcksl1, Ccsap, Slc27a6, Ark2c, Nfkb1, Inava, Kcnt2, Rbpms, Edc3, Cfap43, Adcyap1r1, Ier2, Hnrnpm, P4ha3, Nhsl2, Vps72, Serbp1, Pgm5, Ssbp3, Etv4, Tcerg1, Gm10275, Gm10052, Zfp217,
Erdr1x, Ddx41, Fau, Dynlt1f, Cenpm, H2ac5-ps, Rbp1, Hoxb8, Adamts9, Pdia5, Hmgn1, Rpl5-ps1, Ecd, Ccdc24, Cpsf4, Flt1, 2810047C21Rik1, Hoxc8, Dusp4, Lat2, Arhgap10, Fbl, Nexn, Znhit3, Gm2223,
Pced1b, Igfbp6, Gm26992, Rpl24, Zfp395, Dhrs7, Pin4-ps, Pcyt1b, Rps9, Gm5537, Hoxc9, GM20678, Fkbp5, C77370, Tmsb10, Rps18, Adam23, Cdh3, 1700025G04Rik, Tbx1, Cdk15, Kdm5c, Rpl13a, Mrpl28, Rps6,
Gm5786, Pcdhb21, Nherf2, Gtf2f2, Lrrc17, Nagk, Zic4, Nufip1, Gm9761, Fez1, Shfl, Vat1l, Actr3-ps, Klc3, Rps23-ps1, Kcnab1, Dock1, Cchcr1, Coro2b, Gnb1l, Arfgef3, Gm20521, Hnrnpa1, Cracd, Trim30a,
Spag7, Chd3, Myrf, Pla2g4b, Srpx, Snx11, Foxd1, Kcnb2, Amd-ps3, Hic1, Kdm6a, Ncaph2, Mfap4, Lmnb1, Kifc2, Apoe, Cxcl12, Snx30, Macroh2a1, Stmn1, Hoxb3, Rpl7l1, Alyref, Ptprr, Rpl12,
Pou3f3, Lsm4, Pbdc1, Sae1, Hoxb2, Rpl31, Gm4217, Pgr, Cntln, Trem2, Epb41l4a, Ctla2a, Uck2, S1pr3, Adgre1, Ddx3x, Igf2, Gm8116, Pdxk, Gfra2, Dcps, Usp35, CAAA01147332.1, Elavl2, Zyx

Study: GSE118443
